Gene set: Integrated Map Ab Exp2 GSE148974 2
Species: Mus musculus
Database: Enrichr library RNAseq Automatic GEO Signatures Mouse
Study: GSE148974
Set type: genes differentially expressed between conditions of a GEO RNA-seq study

Up-regulated or higher (250):
Cfap46, Spsb1, Zfp354c, Tha1, Ypel3, Gpsm2, Gtf2i, Ppp1r9b, Grm6, Dclre1b, E030030I06Rik, Tdg-ps2, Sash3, Cers4, Letm2, Siah1a, Rabac1, Flot1, Zfp963, Atp6v1e1, Capn3, Tmem140, Fam117a, Nedd4l, Mettl8,
Stim1, Ankmy2, Emb, Pdk1, Brdt, Usp24, Socs3, Srp14, Scp2, Fbrs, Smpd1, Pianp, Dennd5a, B4galt1, Ripor1, Trav9-1, Rdm1, Axdnd1, Ctsd, Inpp5b, Pcsk1, Lca5, Gnal, Oat, Il6ra,
Notch3, Tspan14, App, Tnfrsf1a, Selenos, Egln1, Hdac4, Rgmb, Bpnt1, Lrrc1, Actn2, Mad1l1, Stt3b, Ubxn7, Gm2a, Ezh1, Il16, Tbc1d22a, Brat1, Papss2, Jade2, Yipf4, Fyb1, Saraf, Pak6,
Acsf2, Impdh1, Hbp1, Ly6c1, Cldn4, Tapt1, Pgs1, Slc39a6, Tmem42, Ankrd50, G430095P16Rik, Bmal1, Selenop, Sesn1, Mif4gd, Pde11a, Frmd8, Map3k3, Znhit2, Rad9a, Trbv20, Wnt5b, Eya2, Rab11fip4, Msh6,
Ripk2, Camk2g, Deaf1, Cyp2s1, Igsf23, Pea15a, Rassf3, Tom1, Gnb1l, Tbccd1, Leprotl1, Txk, Il34, Hspbap1, Slc49a4, Zc3h6, Abr, Mgat1, Tasp1, Orai2, Pik3r5, Trim80, Galnt2, Clec12a, Ngly1,
Med30, Arl5c, Adck2, Pipox, Hemgn, Hs6st1, Ccm2, Kcnh3, Nphs2, Tle4, Mfap1b, Fam76a, Rora, Bad, Acss1, Sptssa, Abhd14a, Zfp672, Nrg2, Gm5157, Abcg3, Pias1, Slfn2, Rhoh, Idh2,
Dnai4, Herc3, Prf1, Ivd, Ctsl, Numb, Ehhadh, Lbp, Cacnb1, Ppp2r5c, Tlr12, Fbxw8, Slc25a29, Usp2, Coq8a, Lrrc3b, Gse1, Sting1, Arpp21, Pdlim4, Cnot8, Ptpn14, Gm10392, Kiz, Agpat1, Smap2,
Mtmr14, Tcp11l2, Ccdc92, Wbp2, Tbxa2r, Ifitm10, Cd47, Angptl2, Btg2, Ccndbp1, Msmo1, Ednra, Xrcc6, Tdg-ps, Apbb1, Pde8a, Pak4, Grap2, Coxfa4l3, Aebp2, GM20503, Dmbt1, Card19, Sqor, Trdc,
Clip1, Acaa2, Nfam1, Slc6a19, Trbv15, Zdhhc14, Ppm1h, Tgfbr3, Plxdc1, Plin3, Lipa, Pomgnt2, Lck, Arfgef3, Fbxl12, Fbxl4, Acbd4, Myo5b, Morc1, Tesc, Tmem59, Dntt, Traf5, Tex264, B3galt5,
Tec, Mat2b, Ddx31, Hsd17b11, N4bp2l1, Diaph1, Tmem9b, Mindy2, Arl4c, Adamts14, Atp6ap2, Tab1, Khk, Galnt9, Aff1, Mettl9, Prodh, Pdlim5, Lyst, Wfs1, Tppp, Tdrd5, Alkbh4, Cdr2l

Down-regulated or lower (250):
Fzd3, Fmnl3, Map3k8, Cysltr2, Cobll1, Wscd1, Zfp36, Septin7, Pop1, St14, 2610318N02Rik, Slc9b2, Tlnrd1, Nek6, Mfhas1, Gm14849, Cd5, Kcnip2, Slc7a6, Trpm4, Col6a2, Prmt1, Tmem237, Nsmce1, Srsf2,
Cyfip1, Ddx43, Rnf122, Qpct, Atg9b, Repin1, Ttc39c, Sinhcaf, Prkar2b, Itih5, Swap70, Gem, Ncf2, Nr4a3, Cep43, Malt1, Slc4a8, Smyd5, Slc7a5, Nfkbiz, Stx11, Slc27a1, Gfod1, Slc3a2, Slc29a1,
Mgat4b, Hrh2, Septin11, Smarcc1, Ezh2, Med7, Mapk6, Mapkapk2, Slc45a3, Gm3636, Fjx1, Chsy1, Hip1, Nab2, Psat1, Irag2, Ubash3b, Snrpa1, Hivep3, Ndrg1, Nr4a1, Ip6k2, Pacsin2, Txnrd1, Capns1,
Il12rb1, Il4ra, Ublcp1, Basp1, Mmachc, Ccdc50, Luzp1, Dusp4, AIM1, Gsdmc4, Gsto1, Slc25a24, Cd44, Cdk6, Fabp5, Fasl, Hnrnpa1, Trip10, Gabarapl1, Marcksl1, Izumo1r, Rasa1, Reck, Cpt1a, Pdlim7,
Htt, Coro7, Rpia, Snx5, Gm10053, Cycs, Prkab2, Phactr2, Slco4a1, Tdg, Tfrc, Ppm1l, Myo5a, Klf10, B3gnt2, Hnrnpab, Zcchc18, Eaf2, Arhgap21, B3gnt5, Bcl2a1d, Dnmt3a, Slc16a7, Klc3, Ripk3, Capg,
Ergic1, Prmt5, Ipo4, Ptpn6, Dap, Adora2a, Srsf1, Snx10, Dnmt3b, Zbtb38, Lpcat4, Apol9b, Cdk17, Foxp4, Zc3h12a, Uxs1, Mgll, Hspa4l, Clip2, Ahr, Gsap, Rasal1, Lgalsl, Wdr95, Tusc3,
Hnrnpdl, Gm8108, Filip1l, Zmym3, Egr3, Hmgb3, Tnk2, Unc119, Hgfac, Osbpl3, Tbc1d2b, Mdfic, Gale, Nfkb1, Lmna, Traf3, Cd6, Stmn1, Cd74, E2f3, Lrfn4, Slc2a8, Ehd4, L2hgdh, Tamalin,
Pde4a, Matcap1, Acot7, Mast2, Ppm1e, Rab19, Rgs12, Anxa2, Mlxip, Tfdp1, Grin1, Mgat5, Ptk7, Tmod1, Kcnq5, BC028528, Fosl2, Cers6, Pitpnm2, Stap1, Me2, Rab3c, Pcsk4, Mapre2, Il12rb2,
Sort1, Crlf2, H2-DMb2, Adgrg1, Sdc3, Ctnna1, Saxo6, Ppp1r16b, Arvcf, Eno3, Samd1, Per2, Tmem201, Itgb2, Ptpn3, Zfp446, Slc7a1, Celf5, Tcf7l1, Vcl, Stx1b, Urb2, Rhot2, Lad1, Sptb,
Ints2, Cdh24, Lmnb2, Plk3, Sparc, Slc22a15, Plekhg5, Tfe3, Eml1, Rab27a, Mrpl52, Rln3, Nsmf, Kdm2b, BC017158, Gm3696, Klhl5, Sh2b1, Plxnb1, Pabpn1, Dennd3, Sqle, Rgs10, Pdcd1
